# CPC020 PC3 6H-BRD-K53308430-10.0

Organism: Homo sapiens
Source: Enrichr library LINCS L1000 Chem Pert
Set type: genes differentially expressed after treatment with a drug or compound
Resource: https://clue.io/

Up-regulated or higher (130):
- ACAA2 (acetyl-CoA acyltransferase 2)
- ACSBG1 (acyl-CoA synthetase bubblegum family member 1)
- ADCK2 (aarF domain containing kinase 2)
- ADH5 (alcohol dehydrogenase 5 (class III), chi polypeptide)
- AFF1 (ALF transcription elongation factor 1)
- AKAP8 (A-kinase anchoring protein 8)
- AKR1C3 (aldo-keto reductase family 1 member C3)
- ALDH3A1 (aldehyde dehydrogenase 3 family member A1)
- ALDH3A2 (aldehyde dehydrogenase 3 family member A2)
- ALG12 (ALG12 alpha-1,6-mannosyltransferase)
- AOX1 (aldehyde oxidase 1)
- AP1S1 (adaptor related protein complex 1 subunit sigma 1)
- APOE (apolipoprotein E)
- ASIC2 (acid sensing ion channel subunit 2)
- ASMTL (acetylserotonin O-methyltransferase like)
- ATF1 (activating transcription factor 1)
- ATF5 (activating transcription factor 5)
- ATP13A1 (ATPase 13A1)
- ATP1A1 (ATPase Na+/K+ transporting subunit alpha 1)
- ATP2B1 (ATPase plasma membrane Ca2+ transporting 1)
- ATP6V1D (ATPase H+ transporting V1 subunit D)
- AURKA (aurora kinase A)
- BABAM2 (BRISC and BRCA1 A complex member 2)
- BCL2L10 (BCL2 like 10)
- BLK (BLK proto-oncogene, Src family tyrosine kinase)
- C10orf95 (chromosome 10 open reading frame 95)
- C1orf115 (chromosome 1 open reading frame 115)
- C5 (complement C5)
- CA4 (carbonic anhydrase 4)
- CAPN10 (calpain 10)
- CAPN6 (calpain 6)
- CARMIL1 (capping protein regulator and myosin 1 linker 1)
- CASKIN2 (CASK interacting protein 2)
- CASP10 (caspase 10)
- CCDC106 (coiled-coil domain containing 106)
- CCDC144A (coiled-coil domain containing 144A)
- CCDC33 (coiled-coil domain containing 33)
- CCDC40 (coiled-coil domain 40 molecular ruler complex subunit)
- CCL19 (C-C motif chemokine ligand 19)
- CCL5 (C-C motif chemokine ligand 5)
- CCR9 (C-C motif chemokine receptor 9)
- CD80 (CD80 molecule)
- CEBPD (CCAAT enhancer binding protein delta)
- CEP72 (centrosomal protein 72)
- CEP85 (centrosomal protein 85)
- CHKB (choline kinase beta)
- CHMP4A (charged multivesicular body protein 4A)
- CLEC4A (C-type lectin domain family 4 member A)
- CORO1A (coronin 1A)
- CPNE6 (copine 6)
- CPOX (coproporphyrinogen oxidase)
- CREB1 (cAMP responsive element binding protein 1)
- CRTC3 (CREB regulated transcription coactivator 3)
- CRY2 (cryptochrome circadian regulator 2)
- CSF2RA (colony stimulating factor 2 receptor subunit alpha)
- CUL4B (cullin 4B)
- CUL5 (cullin 5)
- CYLC1 (cylicin 1)
- DCAF11 (DDB1 and CUL4 associated factor 11)
- DHX38 (DEAH-box helicase 38)
- DICER1 (dicer 1, ribonuclease III)
- DKK3 (dickkopf Wnt signaling pathway inhibitor 3)
- DLEC1 (DLEC1 cilia and flagella associated protein)
- DNAH3 (dynein axonemal heavy chain 3)
- DNAI2 (dynein axonemal intermediate chain 2)
- DPM2 (dolichyl-phosphate mannosyltransferase subunit 2, regulatory)
- DRD1 (dopamine receptor D1)
- DSC3 (desmocollin 3)
- DUSP22 (dual specificity phosphatase 22)
- EHMT1 (euchromatic histone lysine methyltransferase 1)
- EIF1AX (eukaryotic translation initiation factor 1A X-linked)
- EMSY (EMSY transcriptional repressor, BRCA2 interacting)
- EPS8L2 (EPS8 signaling adaptor L2)
- FAM153A (family with sequence similarity 153 member A)
- FBLN2 (fibulin 2)
- FBXL12 (F-box and leucine rich repeat protein 12)
- FERMT2 (FERM domain containing kindlin 2)
- FEZ2 (fasciculation and elongation protein zeta 2)
- FNDC4 (fibronectin type III domain containing 4)
- FUT9 (fucosyltransferase 9)
- GPR22 (G protein-coupled receptor 22)
- GYPA (glycophorin A (MNS blood group))
- H4C4 (H4 clustered histone 4)
- HBB (hemoglobin subunit beta)
- HCN2 (hyperpolarization activated cyclic nucleotide gated potassium and sodium channel 2)
- HDAC6 (histone deacetylase 6)
- HEMK1 (HemK methyltransferase 1, mitochondrial release factors N(5)-glutamine)
- HIC2 (HIC ZBTB transcriptional repressor 2)
- HNRNPH3 (heterogeneous nuclear ribonucleoprotein H3)
- HSD17B11 (hydroxysteroid 17-beta dehydrogenase 11)
- IDH3A (isocitrate dehydrogenase (NAD(+)) 3 catalytic subunit alpha)
- IKBKB (inhibitor of nuclear factor kappa B kinase subunit beta)
- ISOC1 (isochorismatase domain containing 1)
- ITGB3 (integrin subunit beta 3)
- ITM2B (integral membrane protein 2B)
- ITSN1 (intersectin 1)
- KIF18B (kinesin family member 18B)
- LAMA2 (laminin subunit alpha 2)
- LEPR (leptin receptor)
- LGR4 (leucine rich repeat containing G protein-coupled receptor 4)
- LIMCH1 (LIM and calponin homology domains 1)
- LRPAP1 (LDL receptor related protein associated protein 1)
- MIR9-1HG (MIR9-1 host gene)
- MRPL24 (mitochondrial ribosomal protein L24)
- MTERF3 (mitochondrial transcription termination factor 3)
- NNT (nicotinamide nucleotide transhydrogenase)
- NOS3 (nitric oxide synthase 3)
- NOTCH1 (notch receptor 1)
- NPBWR2 (neuropeptides B and W receptor 2)
- NR2F6 (nuclear receptor subfamily 2 group F member 6)
- NUP62 (nucleoporin 62)
- OR2B2 (olfactory receptor family 2 subfamily B member 2)
- PLS1 (plastin 1)
- PMPCA (peptidase, mitochondrial processing subunit alpha)
- PNLIPRP2 (pancreatic lipase related protein 2 (gene/pseudogene))
- POP4 (POP4 ribonuclease P/MRP subunit)
- PTK2B (protein tyrosine kinase 2 beta)
- RAC2 (Rac family small GTPase 2)
- RARB (retinoic acid receptor beta)
- REEP5 (receptor accessory protein 5)
- RETREG2 (reticulophagy regulator family member 2)
- RRAGA (Ras related GTP binding A)
- SLC14A2 (solute carrier family 14 member 2)
- SLC25A5 (solute carrier family 25 member 5)
- SMNDC1 (survival motor neuron domain containing 1)
- SPAG7 (sperm associated antigen 7)
- ST3GAL6 (ST3 beta-galactoside alpha-2,3-sialyltransferase 6)
- TMEM97 (transmembrane protein 97)
- UBE2C (ubiquitin conjugating enzyme E2 C)
- ZNF451 (zinc finger protein 451)

Down-regulated or lower (24):
- ALDH18A1 (aldehyde dehydrogenase 18 family member A1)
- CD84 (CD84 molecule)
- CDKN2A (cyclin dependent kinase inhibitor 2A)
- DDX3X (DEAD-box helicase 3 X-linked)
- DMAC2L (distal membrane arm assembly component 2 like)
- EED (embryonic ectoderm development)
- HRH3 (histamine receptor H3)
- HROB (homologous recombination factor with OB-fold)
- IFNA2 (interferon alpha 2)
- IGFBP2 (insulin like growth factor binding protein 2)
- IREB2 (iron responsive element binding protein 2)
- ITCH (itchy E3 ubiquitin protein ligase)
- JMJD6 (jumonji domain containing 6, arginine demethylase and lysine hydroxylase)
- MAPKAPK2 (MAPK activated protein kinase 2)
- NFIB (nuclear factor I B)
- NRXN2 (neurexin 2)
- OXA1L (OXA1L mitochondrial inner membrane insertase)
- OXCT1 (3-oxoacid CoA-transferase 1)
- SMYD3 (SET and MYND domain containing 3)
- ST8SIA2 (ST8 alpha-N-acetyl-neuraminide alpha-2,8-sialyltransferase 2)
- VIPAS39 (VPS33B interacting protein, apical-basolateral polarity regulator, spe-39 homolog)
- ZNF783 (zinc finger protein 783)
- ZNHIT2 (zinc finger HIT-type containing 2)
- ZNHIT6 (zinc finger HIT-type containing 6)
